Organism: Homo sapiens
Source: Harmonizome dataset Tahoe Therapeutics Tahoe 100M Perturbation Atlas
Set type: drug perturbation
Association: gene-drug perturbation associations by differential expression of gene following drug perturbation
Measurement: gene expression by RNA-seq

Increased expression (100):
- HSP90AA1 (heat shock protein 90 alpha family class A member 1)
- HSP90AB1 (heat shock protein 90 alpha family class B member 1)
- TRIO (trio Rho guanine nucleotide exchange factor)
- SQSTM1 (sequestosome 1)
- CDH13 (cadherin 13)
- PALM2AKAP2 (PALM2 and AKAP2 fusion)
- AHNAK (AHNAK nucleoprotein)
- CENPF (centromere protein F)
- HSPD1 (heat shock protein family D (Hsp60) member 1)
- HDAC9 (histone deacetylase 9)
- IFIT3 (interferon induced protein with tetratricopeptide repeats 3)
- SP100 (SP100 nuclear body protein)
- DST (dystonin)
- APP (amyloid beta precursor protein)
- STAT1 (signal transducer and activator of transcription 1)
- ALCAM (activated leukocyte cell adhesion molecule)
- TPM3 (tropomyosin 3)
- RSAD2 (radical S-adenosyl methionine domain containing 2)
- HSPH1 (heat shock protein family H (Hsp110) member 1)
- ASPH (aspartate beta-hydroxylase)
- MAP1B (microtubule associated protein 1B)
- SPTBN1 (spectrin beta, non-erythrocytic 1)
- MYOF (myoferlin)
- YWHAE (tyrosine 3-monooxygenase/tryptophan 5-monooxygenase activation protein epsilon)
- PICALM (phosphatidylinositol binding clathrin assembly protein)
- CD44 (CD44 molecule (IN blood group))
- DNAJB1 (DnaJ heat shock protein family (Hsp40) member B1)
- AHNAK2 (AHNAK nucleoprotein 2)
- SON (SON DNA and RNA binding protein)
- LDHA (lactate dehydrogenase A)
- HSPB1 (heat shock protein family B (small) member 1)
- CEP350 (centrosomal protein 350)
- SPTAN1 (spectrin alpha, non-erythrocytic 1)
- EGFR (epidermal growth factor receptor)
- MACF1 (microtubule actin crosslinking factor 1)
- RUNX1 (RUNX family transcription factor 1)
- ANKRD1 (ankyrin repeat domain 1)
- PRRC2C (proline rich coiled-coil 2C)
- DSPP (dentin sialophosphoprotein)
- SEPTIN7 (septin 7)
- SDCCAG8 (SHH signaling and ciliogenesis regulator SDCCAG8)
- ABL2 (ABL proto-oncogene 2, non-receptor tyrosine kinase)
- SPDL1 (spindle apparatus coiled-coil protein 1)
- CDH2 (cadherin 2)
- FSTL1 (follistatin like 1)
- TOP2A (DNA topoisomerase II alpha)
- CALM2 (calmodulin 2)
- MYL6 (myosin light chain 6)
- CRIM1 (cysteine rich transmembrane BMP regulator 1)
- HIVEP2 (HIVEP zinc finger 2)
- PLXNA2 (plexin A2)
- CTNNA1 (catenin alpha 1)
- ANKRD11 (ankyrin repeat domain 11)
- PARP14 (poly(ADP-ribose) polymerase family member 14)
- CACNA2D3 (calcium voltage-gated channel auxiliary subunit alpha2delta 3)
- SAMD9 (sterile alpha motif domain containing 9)
- HNRNPU (heterogeneous nuclear ribonucleoprotein U)
- PLOD2 (procollagen-lysine,2-oxoglutarate 5-dioxygenase 2)
- UBC (ubiquitin C)
- TMSB4X (thymosin beta 4 X-linked)
- CDK6 (cyclin dependent kinase 6)
- DIAPH3 (diaphanous related formin 3)
- MSN (moesin)
- FAT1 (FAT atypical cadherin 1)
- HSP90B1 (heat shock protein 90 beta family member 1)
- LNPEP (leucyl and cystinyl aminopeptidase)
- UCHL1 (ubiquitin C-terminal hydrolase L1)
- BAG3 (BAG cochaperone 3)
- RNF213 (ring finger protein 213)
- IFIT2 (interferon induced protein with tetratricopeptide repeats 2)
- RSRC2 (arginine and serine rich coiled-coil 2)
- NPM1 (nucleophosmin 1)
- BZW1 (basic leucine zipper and W2 domains 1)
- GOLGB1 (golgin B1)
- RIGI (RNA sensor RIG-I)
- ENO1 (enolase 1)
- MYH9 (myosin heavy chain 9)
- HSPA8 (heat shock protein family A (Hsp70) member 8)
- EIF4G1 (eukaryotic translation initiation factor 4 gamma 1)
- TLE4 (TLE family member 4, transcriptional corepressor)
- EXT1 (exostosin glycosyltransferase 1)
- NUCKS1 (nuclear casein kinase and cyclin dependent kinase substrate 1)
- DIAPH1 (diaphanous related formin 1)
- DNAJC5 (DnaJ heat shock protein family (Hsp40) member C5)
- HS3ST3A1 (heparan sulfate-glucosamine 3-sulfotransferase 3A1)
- BAZ1B (bromodomain adjacent to zinc finger domain 1B)
- GADD45A (growth arrest and DNA damage inducible alpha)
- TUSC3 (tumor suppressor candidate 3)
- ZC3H11A (zinc finger CCCH-type containing 11A)
- SRRM2 (serine/arginine repetitive matrix 2)
- SH3KBP1 (SH3 domain containing kinase binding protein 1)
- PSMD2 (proteasome 26S subunit ubiquitin receptor, non-ATPase 2)
- OR51B5 (olfactory receptor family 51 subfamily B member 5)
- LAMC1 (laminin subunit gamma 1)
- MBNL1 (muscleblind like splicing regulator 1)
- MKI67 (marker of proliferation Ki-67)
- ASH1L (ASH1 like histone lysine methyltransferase)
- PARP9 (poly(ADP-ribose) polymerase family member 9)
- HNRNPA2B1 (heterogeneous nuclear ribonucleoprotein A2/B1)
- YWHAG (tyrosine 3-monooxygenase/tryptophan 5-monooxygenase activation protein gamma)

Decreased expression (100):
- SPARC (secreted protein acidic and cysteine rich)
- TMSB10 (thymosin beta 10)
- IGFBP3 (insulin like growth factor binding protein 3)
- VIM (vimentin)
- NDRG1 (N-myc downstream regulated 1)
- SERPINE1 (serpin family E member 1)
- MT2A (metallothionein 2A)
- PLAT (plasminogen activator, tissue type)
- GAPDH (glyceraldehyde-3-phosphate dehydrogenase)
- LOX (lysyl oxidase)
- HLA-B (major histocompatibility complex, class I, B)
- COL1A2 (collagen type I alpha 2 chain)
- COL8A1 (collagen type VIII alpha 1 chain)
- CSTB (cystatin B)
- MYADM (myeloid associated differentiation marker)
- MARCKS (myristoylated alanine rich protein kinase C substrate)
- S100A6 (S100 calcium binding protein A6)
- PTMA (prothymosin alpha)
- MT1X (metallothionein 1X)
- FBN1 (fibrillin 1)
- ZFP36L1 (ZFP36 like 1 zinc finger CCCH-type)
- ADAMTS6 (ADAM metallopeptidase with thrombospondin type 1 motif 6)
- TAGLN2 (transgelin 2)
- DLG1 (discs large MAGUK scaffold protein 1)
- ABI3BP (ABI family member 3 binding protein)
- TIMP2 (TIMP metallopeptidase inhibitor 2)
- SH3BP5 (SH3 domain binding protein 5)
- SCD (stearoyl-CoA desaturase)
- LOC112694756 (uncharaterized LOC112694756)
- P4HB (prolyl 4-hydroxylase subunit beta)
- HLA-C (major histocompatibility complex, class I, C)
- PLAUR (plasminogen activator, urokinase receptor)
- CALR (calreticulin)
- S100A4 (S100 calcium binding protein A4)
- SERPINE2 (serpin family E member 2)
- ARL4C (ARF like GTPase 4C)
- IFITM1 (interferon induced transmembrane protein 1)
- TPT1 (tumor protein, translationally-controlled 1)
- SOD2 (superoxide dismutase 2)
- P4HA2 (prolyl 4-hydroxylase subunit alpha 2)
- AKT3 (AKT serine/threonine kinase 3)
- LOXL2 (lysyl oxidase like 2)
- BSG (basigin (Ok blood group))
- NFAT5 (nuclear factor of activated T cells 5)
- FN1 (fibronectin 1)
- MRPS6 (mitochondrial ribosomal protein S6)
- RABGEF1 (RAB guanine nucleotide exchange factor 1)
- RPL35A (ribosomal protein L35a)
- CTSB (cathepsin B)
- HLA-A (major histocompatibility complex, class I, A)
- PSD3 (pleckstrin and Sec7 domain containing 3)
- CD81 (CD81 molecule)
- DIRAS3 (DIRAS family GTPase 3)
- TAPBP (TAP binding protein)
- PHLDA1 (pleckstrin homology like domain family A member 1)
- MMP12 (matrix metallopeptidase 12)
- MRC2 (mannose receptor C-type 2)
- SLC5A3 (solute carrier family 5 member 3)
- MAP4 (microtubule associated protein 4)
- RTN4 (reticulon 4)
- COL6A1 (collagen type VI alpha 1 chain)
- RPS27A (ribosomal protein S27a)
- CYB5R3 (cytochrome b5 reductase 3)
- ENO2 (enolase 2)
- RPL37A (ribosomal protein L37a)
- POLR2A (RNA polymerase II subunit A)
- ZC3HAV1 (zinc finger CCCH-type containing, antiviral 1)
- VEGFA (vascular endothelial growth factor A)
- CTSD (cathepsin D)
- S100A9 (S100 calcium binding protein A9)
- GNAS (GNAS complex locus)
- TTC3 (tetratricopeptide repeat domain 3)
- FLNB (filamin B)
- LMNA (lamin A/C)
- PEA15 (proliferation and apoptosis adaptor protein 15)
- CCND1 (cyclin D1)
- DPYSL3 (dihydropyrimidinase like 3)
- IFI6 (interferon alpha inducible protein 6)
- CD99 (CD99 molecule (Xg blood group))
- ABCA1 (ATP binding cassette subfamily A member 1)
- ZNF395 (zinc finger protein 395)
- GFPT1 (glutamine--fructose-6-phosphate transaminase 1)
- RAB6A (RAB6A, member RAS oncogene family)
- RPS24 (ribosomal protein S24)
- TMEM165 (transmembrane protein 165)
- MEIS2 (Meis homeobox 2)
- HLA-E (major histocompatibility complex, class I, E)
- DYNLT1 (dynein light chain Tctex-type 1)
- KDM5B (lysine demethylase 5B)
- ERRFI1 (ERBB receptor feedback inhibitor 1)
- RAB10 (RAB10, member RAS oncogene family)
- NT5C2 (5'-nucleotidase, cytosolic II)
- SRPK2 (SRSF protein kinase 2)
- UBE2B (ubiquitin conjugating enzyme E2 B)
- FRMD5 (FERM domain containing 5)
- ACTN4 (actinin alpha 4)
- RNF168 (ring finger protein 168)
- DEPP1 (DEPP autophagy regulator 1)
- LMAN1 (lectin, mannose binding 1)
- RPS15 (ribosomal protein S15)

Gene set: Hydroxyfasudil_A-172
Hydroxyfasudil perturbation in A-172 cell line (Tahoe Therapeutics)
